# GATA4

Organism: Homo sapiens
Source: Harmonizome dataset CM4AI KOLF21J CRISPRi Gene Perturbation Atlas
Set type: gene perturbation
Association: gene-gene perturbation associations by differential expression of gene A following perturbation of gene B
Measurement: gene expression by RNA-seq

GATA binding protein 4. This gene encodes a member of the GATA family of zinc-finger transcription factors. Members of this family recognize the GATA motif which is present in the promoters of many genes. This protein is thought to regulate genes involved in embryogenesis and in myocardial differentiation and function, and is necessary for normal testicular development. Mutations in this gene have been associated with cardiac septal defects. Additionally, alterations in gene expression have been associated with several cancer types. Alternative splicing results in multiple transcript variants. [provided by RefSeq, Apr 2015] (NCBI Entrez Gene Database, 2626)

Increased expression (234):
P2RY6, IGFL3, GNLY, OR4F17, TRIM15, PCDHB8, FOXA1, TCHH, TBX15, RRAD, NRAP, PI16, GPR55, CFHR4, LAPTM5, FOLR1, CD6, ZACN, SRMS, RASL10A, MYO7B, MAP3K7CL, IYD, CCL5, OLIG1,
BATF, LCN12, UBA7, SLC28A3, SOWAHB, NPIPA7, NPIPA8, B3GNT3, RNF133, ASGR2, PRR29, OR1L8, GMFB, ASB12, RSPO3, GRIA2, TNFSF10, GYPB, GPR21, UNC45B, SFTPB, PCDH8, GNAT1, KCNU1, LOC124906892,
FAM237B, NECTIN4, DDC, ST6GALNAC2, GPR33, HTRA4, STMN4, APOBEC3A, PROZ, TMEM40, H2BC3, TMEM270, OR1R1, ACKR5, CSNK2A2IP, TEKTL1, WASL-DT, REELD1, CIMAP1C, CIMAP1B, ARMH2, STPG3, RDH8, OR52E4, SYT15,
TFEC, IL5, CACNA1S, GOLGA7B, GOLGA6L2, CLIP4, DAO, TRIM60, NKX2-6, OR5H2, RNF113B, RUNX3, WNT9B, PNPLA1, OR10AG1, PABPC1L2A, CSN2, S100B, PRR4, INSRR, MYOG, KLRF1, HHEX, GAD2, AQP9,
KCNN4, CLEC7A, DEK, COMP, SLC22A24, AZIN2, CARD6, ANKS4B, SIAH3, CATIP, PAGE2B, POTEF, LCP2, PTCRA, IGF2, APOBEC3H, ZNF365, FOXE3, RNASE11, FATE1, IGFALS, ADAM2, FAM177B, SLC13A1, RGS13,
HKDC1, AKR1B15, CCL25, OR52L1, CPA3, C2CD4B, PCDHGA3, PCDHGB5, IL9R, VAV1, DLX1, MC4R, MEIS1, IL27, NR2F2, GBX2, SFTA2, SMPD3, DHRS9, DRC7, PODN, SRD5A2, CCDC87, FGF5, GOLGA8N,
ERAP2, PCDHGB2, ISLR2, QRFP, IP6K3, INSM1, ABCD2, PTPN7, HTR4, IFNK, IFNE, PENK, CTSS, CA5A, IBSP, MMP12, BCL2L15, ZNF644, GPD1, WFDC13, UGGT2, PCP4L1, RNF227, TMED9, H4C9,
FER1L6, PAXBP1, IFITM1, BCL2L1, NME5, SLC39A4, SH3BP1, SEC63, NTNG1, TMEM129, MTX1, RANBP2, TTC38, OGA, LRRD1, CCDC69, CSTA, LRRC43, FBXL19, HIPK4, HNRNPU, TERF1, ATP5F1A, REEP5, PDLIM5,
OPCML, PLPP2, MEGF10-DT, USHBP1, LCNL1, FIMP1, CA10, GNAL, RPL6, CDC6, ARL6IP5, PLSCR3, PSMC1, GMPR, RHOC, CCDC32, ST3GAL4, TSACC, SCG3, HEG1, TOPBP1, MAFK, ZNF37A, F7, MAMDC4,
KISS1R, PPP3CC, ZNF425, FBXO33, OR1F1, CTTN, SLIT2, CNTNAP5, GRIP1

Decreased expression (107):
ATG4B CD177 ZMYND15 PRELP INHBA CCDC110 UNC80 KCNS1 TIGD3 ERAS UNC13C JUP C2orf78 ATP8B3 ARRDC4 FBLN7 GABRA4 SLC30A1 NINJ2 CAPS KCNH3 TLR2 SLC45A2 TBX10 NHLH1
SMIM31 SPATS1 ACSBG2 H4C1 MATCAP2 RIN3 RGCC CDK20 ALDH3B1 GLIPR1L2 KCTD21 BAHCC1 CRHR1 ASIC4 TNR SEC14L4 CASQ1 KDM1A RCSD1 MAPK15 ASNS PUM2 C1orf226 HDGF AFAP1
NANS CPTP CREBRF PRAG1 ATP5MC1 FAM216A PAM16 PCDH9 PLPP3 OSTN ARHGDIB BRICD5 DGKE EPSTI1 PRR16 ACO2 KLK10 NPIPB12 PYM1 P2RY12 EFCAB5 GALM POLR3A C16orf86 CXorf38
HOOK1 CD200R1 ABCF3 SSNA1 KDELR3 MPHOSPH10 CYP27B1 OAS3 MYLK4 DBNDD1 HCST SFXN3 WNK4 CRYGB ERN2 MT1G NTMT1 LMBR1L CYP19A1 TALDO1 ZNF3 IFNLR1 AKR1C1 SF3B3 CHST2
ANXA6 ATP6V1E1 ABCC4 HAAO DSE CGGBP1 CLTRN
